# MOSPD2

Organism: Homo sapiens
Source: CM4AI KOLF21J CRISPRi Gene Perturbation Atlas, Harmonizome

Up-regulated genes (276):
FNDC8, TDRD5, HS3ST1, IFIT5, SLC26A1, DIO2, SGSH, RUMY4, ZNF551, LYSMD1, HYAL1, PABPC5, DUSP15, RPL5, SMOX, GPR26, RNPEPL1, RSPO2, OPRK1, NUDT4B, TTLL9, SOX10, GCNT7, CDNF, EVL,
PRSS27, LIPA, C5orf58, LONRF2, STAR, SOX8, RPGRIP1, GALNT5, LMO2, RGN, MT1M, FBXO21, TAGLN2, C19orf81, LIPI, GLB1L, MYO3B, MYRFL, TEKT3, ARMC3, NEXN, H2BC13, AP1G2, DCAF10, DMBX1,
SV2B, GRIK3, PGF, RIBC1, RPS23, MAGEB17, MID2, NTS, HEXIM2, TAC1, AKR7L, SULF1, ASPG, EXTL1, LOC124906010, BEST1, ZNF718, SH2D5, SLC39A4, PLLP, KCNA6, RFPL3, TMEM232, STAB2, POLN,
CPEB1, COL8A2, FAT2, HLA-F, NAT2, DUSP10, VWC2, ROBO3, BAAT, CEND1, CEL, IFIT1, HLA-DOB, BMP4, ERP29, NDUFA10, PPP1R9B, CYP1B1, VWF, GPR151, NCR1, SLC16A1, ING4, ZNF492, PLIN5,
LRRC23, PPEF1, MST1, CAPS2, KCNB1, FLI1, EPHA10, ABCC6, CD276, CDHR4, ZNF804A, CCDC88B, LANCL3, TOGARAM1, RGPD1, UTS2B, MUC22, KLC3, GFAP, TUBB4B, C1QTNF2, WNT3A, ZBTB46, IZUMO3, VDR,
ERFE, NPY5R, KCNA7, SMIM31, KCNK7, GFY, RAX2, OVGP1, TMEM121, DEDD2, GJD3, ACTL6B, GRAP2, FJX1, CES3, MLIP, HNF1B, CCDC170, PATL2, H2BC12, MYOCOS, RHOU, CD36, INPP1, ITGA4,
SLC12A1, TM4SF4, NFE2L3, ALPK2, SYN2, MEGF10-DT, BMAL2, EI24, SOWAHD, KHK, PDE1C, METTL27, CD177, NALCN, AKR1C2, E2F2, DEF6, TGM4, RAB3IL1, MINAR2, SOX13, INMT, BCAS1, CFAP92, OR2H2,
SLC17A7, GPR143, FZD9, GRM1, ISM1, ADGRE3, LKAAEAR1, NSUN3, CXCL17, CCL25, ACOX3, ABCA5, RDH12, NUCKS1, GNGT2, FCRL5, HHAT, ICAM1, HRH1, TMEM221, LCP1, LEF1, GPR135, MAN2B2, DPPA3,
NT5E, MMP12, CAGE1, ARHGAP5, PRR13, COMMD6, SYCP3, FETUB, LGALS1, HAMP, DOC2B, HHIP, GP1BA, KRT77, SLC9A2, LCN12, SEPTIN4, SLC26A3, RNF207, NOXO1, CYP2E1, LUZP2, FAM50B, SPOCD1, BCO1,
FOXP2, SMIM32, CHRNA10, NIPSNAP1, GDPGP1, MATN2, H2AC21, NHLH2, SPATC1, NPM2, CBX7, ACP4, NPIPA5, PTGES, MYH3, INSYN2B, PAQR8, TNFRSF19, CALHM4, CCDC178, MARCHF10, MMP20, ZFP37, AVIL, NR4A2,
HSF5, GFI1B, ATP6V0E2, RILP, SLC35G1, STOML3, PPARG, F2, PSMD14, SFRP4, DRP2, TMEM35A, ADAM11, CACNB3, CTSK, GHRL, PYGO2, NTMT1, SMARCAD1, WDFY2, TRAM1, TMEM215, AIP, ALDH1A2, CD164L2,
TMEM79
